Organism: Homo sapiens
Source: Harmonizome dataset LINCS L1000 CMAP CRISPR Knockout Consensus Signatures
Set type: gene perturbation
Association: gene-gene associations by differential expression of gene A following perturbation of gene B
Measurement: gene expression by L1000 assay

Increased expression (250):
FGFR3, CDH3, SYNGR3, NKG7, CST7, LITAF, SFTPB, PRF1, EPCAM, CAMK2N1, JPT2, ENO2, CD8A, SPINT2, SFTPA2, GNLY, RAB25, GZMH, NELL2, APMAP, HLA-DQA1, CDH1, FASN, GZMA, DHRS3,
GZMK, SNX10, TARP, CRLF1, SLC5A6, ALDH5A1, SLC6A8, ANKS1B, SLC47A1, AKAP7, OPHN1, SELENOP, GCLC, CD2, CCL5, HOPX, SV2A, LTA4H, PPBP, SCD5, RFC5, NVL, IL2RB, GRB14, BPHL,
TESC, PLOD2, APOBEC3G, CYP26A1, SDC2, SERPINA1, KCNJ15, SINHCAF, LMO3, RHOB, FZD5, RPS5, CD3E, CST3, GZMB, IKBKE, CA9, LYN, TENT5C, CTSW, TP53, SYK, YWHAE, MAP2K6, DNTT,
TRIM13, NUCKS1, ADM, SEPHS1, ITIH2, SALL1, DSP, KLRK1, RAB27A, CD200, RAB20, MAOA, CRYL1, BCL11A, HMGB3, SCGB1A1, BCL2, LGMN, NDRG1, DLGAP5, DCXR, RTN1, MCM6, NKX2-1, GSTT1,
TXNIP, HOMER2, RLN1, FCN1, DDR2, CNPY3, ABCG2, FAM234B, SDC1, DHTKD1, SERPINA3, TRMT2B, GINS1, PCP4, NUDT11, HNRNPL, MYBL2, GTPBP8, CTNNB1, APLP2, TAF9B, PCSK1N, NR1H2, OLFM1, IL2RG,
FCMR, RNF130, SCAMP1, TOR1A, DHDDS, SLC27A5, FLOT2, FGL2, TMBIM6, DHFR, KRT13, RETREG1, GLUL, MDFIC, TCTN2, LSR, CPVL, ALPL, CSGALNACT1, NPM3, MS4A1, PTCH1, SFTPC, CREBL2, CIAO3,
GDF3, PAK1, GPR183, NMB, NQO2, BEX1, TSPOAP1, COMMD10, ANP32A, PGAP3, TREM1, FXYD6, TMX4, ACO1, PSIP1, MAGT1, IL7R, WFDC2, TENM1, SCN3A, SLA, SPRR3, OGFOD3, SIDT1, NRGN,
MMP9, TMT1A, HS3ST1, KIF5C, COL11A2, ASH2L, MCF2L, SELL, TMEM38B, AKR1B1, A2M, DENND2D, CA14, ACOX2, GNPTAB, ABHD10, COPS7A, CAND1, RBMX, DNMT3B, PON3, VOPP1, KCNMB1, TMC6, ADAT1,
CD8B, LTF, RPL35, AGTPBP1, ATP6V0E2, CES1, SNX13, RRAS2, RNASE6, P4HB, S100B, IPO5, FYB1, GCA, HILPDA, PRKDC, ETS1, GNA13, IKZF1, MAP2K5, IL16, GNAQ, SPINK2, GLG1, ELOVL6,
PECR, POLE3, NCAPD3, EIF3E, ADA, GALNT11, IFT52, RFC3, GLB1L2, PTGES3, SELENOW, GLDC, IGSF1, FBN2, TUBB2A, NTS, TCEAL2, TG, COCH, EIF4B, FOXE1, PRMT1, HMGB1, ENPP2, RUBCNL

Decreased expression (246):
CHAC1 TM4SF1 HSPA1A IFI27 HMOX1 MT1E ASS1 SGK1 SERPINB2 TNNT1 CRYAB MX1 DCN MMP1 CXCL8 IFI44 SNAI2 KLK11 KRT14 IFI44L FABP4 MT1G KLHL41 MT1X GAS1
RTN2 ISG15 HTRA1 NEAT1 DNAJA3 CKM CEBPB KLK10 SGCE ACTA1 RND3 CLIC5 IFIT1 CXCL1 MYL1 PITX3 MVP WT1 AMOTL2 ATF3 MT1HL1 MT1H NUPR1 SCUBE2 TRIM29
BASP1 PLK2 PLAAT3 KLF5 TSPAN8 LUM RHOBTB3 TNNI1 MT1F CCN2 ECM1 PRSS3 SCGB2A2 DUSP7 MIR22HG LMO2 ADAMTS5 IFI6 MBD1 WDR7 SLPI MGLL TNNI2 SERPINB5 PEG10
CFB NAV3 CRABP2 KLF4 MFAP5 KLK5 SLN SPINK1 PDGFRA NOTCH2NLA CDR2L LSM8 MOK ATP2A2 IFIT3 GAREM1 MTUS1 PDLIM5 TNNC1 TNNC2 BST2 ASNS DYNLL1 GADD45A G0S2
SOX9 MYL11 PFKM TENT5A CXCL2 NAT1 LIF GATA6 IL1B ENO3 ARHGAP29 SRPX ZDHHC6 LYPD1 SMPX MYOT SLC7A11 KRT23 TSPO ITPRID2 IRS1 IFRD1 COL14A1 PLAT ID3
STC2 PELI1 MT1M COL6A3 MAGEA3 SEMA3C TRIM22 KLF10 MYL2 CAPN3 CSRP1 GDF15 PDLIM4 TWIST1 LAMA2 AKR1C3 MYH2 MT2A POLDIP2 MYBPC1 TTN DNAJC12 ZNF706 MID1IP1 GRAMD2B
GJA1 ANK2 CDKN1A S100A14 LY96 NNMT GARS1 MB PI3 NXN CLTB IGFBP4 CXCL3 RNASE1 RABGGTB H2BC5 MFAP4 HOXC6 GAS6 NRCAM EPHA2 CHST15 RFTN1 IL1R1 CA2
LIMK2 FN1 EPS8L1 ADAMTS1 FGFR1 MYC ELF4 CYB5R1 FSTL1 IRF7 EMP1 TUBA4A GULP1 LSM5 CDH11 TBC1D8 BTG3 TFPI2 SST CSRP3 COL3A1 ADIRF COL5A1 DOCK9 FABP5
NPC1 TCEAL9 CCL20 ARHGEF2 IGF1 MEIS1 CTSD HOXD3 HOXD1 OSBPL1A BTG1 SLC25A4 GNG5 TAX1BP3 CCND3 VEGFC SPRY1 KLK7 SLC2A10 MAP1LC3B MARCKS CD55 ATP2A1 ARL4A KLC1
TIPARP TMEM100 CTH LMNA DACH1 PDGFD KLK6 ADGRL4 WIPI1 CXCL6 CXCL10 DHRS2 DEFB1 PDGFC CPB1 SCGB1D2 BCAR3 ARMCX3 SLC38A1 NARS1 YAP1

Gene set: LRP8
low density lipoprotein receptor-related protein 8, apolipoprotein e receptor. This gene encodes a member of the low density lipoprotein receptor (LDLR) family. Low density lipoprotein receptors are cell surface proteins that play roles in both signal transduction and receptor-mediated endocytosis of specific ligands for lysosomal degradation. The encoded protein plays a critical role in the migration of neurons during development by mediating Reelin signaling, and also functions as a receptor for the cholesterol transport protein apolipoprotein E. Expression of this gene may be a marker for major depressive disorder. Alternatively spliced transcript variants encoding multiple isoforms have been observed for this gene. [provided by RefSeq, Jun 2011] (NCBI Entrez Gene Database, 7804)
Link: https://ncbi.nlm.nih.gov/gene/7804
